Organism: Homo sapiens
Source: Enrichr library RummaGEO DrugPerturbations 2025
Set type: genes differentially expressed after treatment with a drug or compound
Resource: https://rummageo.com/

Up-regulated or higher (876):
AADAT, ABCB6, ABCC1, ABCC5, ABCD1, ABCG2, ABHD2, ABHD3, ABHD4, ABI1, ABLIM2, ABR, ACD, ACER2, ACKR3, ACO1, ACSL1, ACTR10, ACTR2, ACTRT3, ADA, ADA2, ADAM10, ADAM9, ADAMTS1,
ADCY6, ADCY9, ADD3, ADGRG6, ADPGK, AEN, AGO4, AHCYL2, AIFM2, AK3, AKAP6, AKAP8L, AKR1B10, AKR1C1, AKR1C2, AKR1C3, ALDH3A1, ALDH3A2, ALPK3, AMIGO1, ANGEL1, ANKRD13A, ANKRD24, ANKRD27, ANKRD29,
ANKRD49, ANKRD52, ANKRD6, ANO10, ANXA4, AP4E1, APH1B, APP, APPBP2, APPL2, ARB2A, AREG, ARHGAP27, ARHGAP30, ARHGAP35, ARHGAP4, ARHGEF4, ARRB1, ARSA, ASAH1, ASB4, ASPH, ATF3, ATG16L1, ATG4A,
ATG9A, ATMIN, ATOSA, ATOSB, ATP1B1, ATP6AP1, ATP6V0A1, ATP6V1C1, ATP6V1E1, ATP6V1G1, ATP7A, ATP8B1, ATXN2, AUH, B4GALNT1, BABAM2, BAIAP2L2, BAMBI, BBS12, BBS4, BCAS3, BCCIP, BCL11B, BCL2L13, BCL6,
BCR, BLVRA, BLVRB, BNIP3, BNIP3L, BRD2, BRK1, BROX, BSDC1, BTBD10, BTBD7, BTG2, BZW1, C14orf132, C2CD2, C4orf50, C5orf15, C5orf22, CAB39, CACNA1G, CACNA1H, CACUL1, CAMK2D, CAMSAP2, CARNS1,
CBL, CBR1, CBR3, CCDC121, CCDC186, CCDC9B, CD59, CDH26, CDPF1, CELSR2, CEMIP2, CENPN, CEP20, CEP70, CEP85L, CFAP69, CFAP70, CIBAR2, CILK1, CIMIP2C, CLCC1, CLCN7, CLDN15, CLEC18B, CLIP1,
CLIP4, CLK3, CLPTM1, CLU, CMIP, CNGA1, CNGB1, CNGB3, CNNM2, CNST, COA6, COL18A1, COL24A1, COL5A2, CORO2A, COX11, CPEB4, CPNE3, CREBL2, CREBRF, CRELD1, CRYBG2, CRYL1, CSNK1D, CSNK1E,
CSTF3, CSTPP1, CT45A10, CTIF, CTNNA1, CTTN, CUEDC1, CUL4A, CWC27, CYFIP2, CYP39A1, CYP46A1, CYP4F11, CYP4F3, DCAF10, DCAF5, DCST2, DDR1, DDX4, DEGS1, DENND11, DGKD, DHX29, DIPK1A, DIPK1B,
DNAAF3, DNAJB4, DNAJC25, DNASE1, DNASE2B, DNMT3A, DPCD, DRAM1, DST, DUSP10, DUSP14, DUSP3, EAF1, EDARADD, EGF, EHHADH, EIF2B1, EIF4G3, ELAPOR1, ELAPOR2, ELFN2, ELL2, ELMOD3, ELOVL7, EMC3,
EME2, EML2, EML6, EN2, ENAH, EPB41, EPB41L1, EPB41L4B, EPB41L5, EPHA6, EPHB3, EPHX1, EPS8L2, ERBB2, ERV3-1, ETFA, EXD2, EXOC7, F11R, FAF2, FAM114A1, FAM120A, FAM13B, FAM162A, FAM174A,
FAM177A1, FAM177B, FAM234B, FAM43A, FANK1, FAXDC2, FBXL22, FBXO22, FBXO24, FBXO28, FBXO42, FBXO44, FBXO9, FBXW4, FECH, FEZ2, FGD6, FHIP1A, FOSL2, FOXA1, FOXJ3, FOXN3, FRMPD1, FRRS1, FTH1,
FURIN, FZR1, GABARAPL1, GABARAPL2, GABRA3, GADD45A, GALNT10, GALT, GAREM1, GARRE1, GBA2, GBE1, GCLC, GCLM, GCNT2, GDF15, GDI1, GGPS1, GINM1, GLYR1, GMIP, GNB1, GNG10, GNPTAB, GNS,
GOLGA6B, GOLGA7, GPATCH4, GPNMB, GPR107, GPR155, GPR158, GPRIN2, GPX2, GRB10, GRHL2, GSR, GSTA1, GSTA4, GTF2A2, GTF2H1, GTF3C1, GTF3C3, GUCD1, GULP1, H2BC21, H2BW1, H3-7, H3C7, H4C15,
HADHB, HBEGF, HBP1, HCFC2, HECTD3, HERC3, HIF1AN, HSDL2, HSP90AA1, HSP90AB1, HSPA4, HSPA5, HSPB8, HTATIP2, HTR5A, IDS, IDUA, IFITM10, IGF2R, IKBKB, IKBKG, IL13RA1, IL17RC, IL23R, INPP4A,
INPP5A, INSL6, INTS12, IP6K2, IQSEC2, IRF6, IST1, ITGB5, ITSN2, JAKMIP1, JAKMIP3, JKAMP, JMY, KANK3, KAT2B, KATNIP, KCNAB2, KCND3, KCNU1, KCTD11, KDM3A, KDM4B, KDM5B, KEAP1, KIAA0232,
KIAA0513, KIAA1217, KICS2, KIFC2, KLF9, KLHDC8B, KLHL2, KLHL21, KRCC1, KRTAP4-4, KTN1, L3HYPDH, LAMA4, LAMP1, LAMP2, LASP1, LDLR, LGALS8, LIMCH1, LIPT1, LLGL1, LMNA, LOC112694756, LPIN3, LPXN,
LRFN2, LRIG1, LRP10, LRRC37A3, LTBP3, LYN, MACIR, MACROD1, MAFK, MALL, MAN1A1, MAN2A2, MAP1LC3B, MAP3K10, MAP3K13, MAP4K3, MAP4K4, MAP7D1, MAPKAP1, MAPRE3, MARCHF5, MARK3, MDM2, MERTK, MFSD1,
MGST1, MIA3, MICU1, MID2, MIGA1, MINAR1, MINDY2, MINDY3, MKLN1, MKRN1, MLLT11, MLXIP, MNAT1, MORC2, MOSPD1, MPHOSPH6, MPV17, MPZ, MPZL3, MRFAP1L1, MSI2, MSRB3, MTFR1, MTHFSD, MTMR3,
MTMR9, MVB12B, MVP, MYCBP2, MYH14, MYNN, MYO10, MYO18A, MYO5A, MYOZ1, NAA20, NADSYN1, NALF2, NAMPT, NANOS3, NBR1, NCOA3, NCOA7, NCSTN, NDRG1, NDUFAF1, NDUFAF6, NEBL, NECAB3, NEDD4L,
NEIL1, NEO1, NIN, NIPAL1, NIPAL2, NIPAL3, NMRK1, NMT2, NOL4L, NPAS1, NPC1, NPEPPS, NQO1, NRAS, NSF, NSMF, NT5C2, NTPCR, NUDT9, ODAD3, OLFM2, OR10AC1, OR6C74, OR8H1, OSGIN1,
OSTF1, OSTM1, OTUD7B, P3H2, PACSIN2, PANX2, PARD3B, PCDH11Y, PCDH20, PCDHB11, PCDHB16, PCDHGA3, PCED1A, PCED1B, PCID2, PCYOX1, PDCD6IP, PDE4D, PELO, PEX19, PFKM, PGAP1, PGAP3, PHAF1, PHF20,
PHGDH, PHKA1, PHKB, PHLDA3, PIAS2, PIGG, PIGH, PIGN, PIK3CB, PINK1, PIR, PITPNM2, PKP4, PLA2G12A, PLCH2, PLEKHB2, PLEKHH1, PLEKHM3, PLK2, PLPBP, PLPP6, PLPPR2, PLS3, PMEPA1, PNCK,
PNKD, POLD4, POLR3E, POMGNT1, PPCS, PPFIBP2, PPM1K, PPME1, PPP1R12A, PPP2CB, PPP2R2C, PPP2R5B, PPP3CA, PPP6R1, PPT1, PRDX1, PRDX5, PRG2, PRKCA, PRKX, PRRC2B, PRRG2, PRSS22, PRSS27, PSEN2,
PSMD2, PTGR1, PTPN21, PTPRG, PTPRK, PTPRR, PTRH2, PTS, PURA, QSER1, QSOX1, QTRT1, R3HDM2, RAB10, RAB12, RAB15, RAB17, RAB18, RAB3GAP1, RAB6B, RAB7A, RABEP1, RABEP2, RABGAP1, RAPGEFL1,
RASSF3, RB1CC1, RBM24, RBM47, RBX1, RDH11, RDX, RGL2, RGPD1, RGS17, RHOD, RHPN2, RIC1, RIDA, RILPL1, RIPK4, RLN1, RNF103-CHMP3, RNF11, RNF215, RNF224, RNF24, RNF41, RNF6, RPRD1A,
RPS27L, RRM2B, RTN4, RUNDC1, RWDD2B, RYR2, SATB1, SBF2, SC5D, SCAP, SCNN1A, SCNN1D, SCPEP1, SCRN2, SDCBP2, SDSL, SEC11C, SEC31A, SEC31B, SECISBP2L, SEL1L3, SELENBP1, SELENOO, SEMA6A, SEPHS2,
SERINC3, SERINC5, SERPINI1, SESN1, SGSH, SH3BP4, SH3BP5L, SH3D19, SH3YL1, SHC1, SHISA7, SHTN1, SIGLEC14, SLC10A7, SLC12A7, SLC17A5, SLC1A1, SLC1A2, SLC20A2, SLC22A23, SLC22A5, SLC25A20, SLC25A23, SLC25A30, SLC26A1,
SLC2A12, SLC30A4, SLC35F5, SLC35G1, SLC38A1, SLC38A6, SLC39A11, SLC39A6, SLC39A9, SLC41A2, SLC41A3, SLC49A4, SLC5A12, SLC6A11, SLC7A11, SLC9A7, SLC9D1, SMAD3, SMAD9, SMG7, SMIM14, SMIM20, SNAP47, SNAPC3, SNX1,
SNX25, SNX30, SOD1, SOS2, SPATA13, SPATA18, SPATA20, SPATS2, SPDYA, SPECC1L, SPPL2A, SPRY4, SPRYD4, SPRYD7, SPSB1, SPTBN2, SPTLC1, SRP14, SRSF5, SRXN1, SSBP1, ST3GAL1, ST3GAL3, STEAP2, STIM1,
STK24, STK26, STON1, STX3, STXBP1, STXBP5L, SUSD6, SV2C, SWAP70, TAC4, TAF13, TALDO1, TAOK3, TAPT1, TAX1BP1, TBC1D22A, TBC1D4, TBC1D5, TBC1D9B, TBKBP1, TBPL1, TBX3, TBXAS1, TCAIM, TEF,
TEKT5, TERF2IP, TFE3, THNSL2, THRB, TKT, TLE1, TLE6, TM9SF2, TM9SF4, TMC1, TMC6, TMEM131L, TMEM14A, TMEM164, TMEM184A, TMEM221, TMEM229B, TMEM38B, TMEM40, TMEM59, TMEM62, TMEM63A, TMEM63B, TMEM63C,
TMEM8B, TMEM9B, TMPRSS13, TMPRSS2, TMTC2, TNFRSF10A, TNFRSF10B, TNFRSF10D, TNFRSF21, TNFSF15, TNKS2, TOLLIP, TOM1, TOM1L2, TOR1AIP2, TP53I3, TP53INP1, TP53INP2, TPTEP2-CSNK1E, TREML4, TREX1, TRIAP1, TRIM13, TRIM16, TRIM33,
TRIM73, TRIP12, TRPC4AP, TSG101, TSPAN3, TTC1, TTC39A, TTC9, TXN2, TXNRD1, TYW2, UBAP1, UBE2F, UBE2H, UBL3, UBL4A, UFSP1, UGDH, UGT1A6, UGT1A7, UGT2B10, UGT2B15, UGT2B17, UHRF2, UNC119,
UNC13B, UNC45A, USB1, USP32, USP40, USP43, USP47, USP5, USP54, VAC14, VMAC, VPS37A, VPS39, VPS53, VPS9D1, VRK3, VSIG10L, WAC, WASF3, WDR26, WDTC1, WWC3, WWP1, WWP2, XPC,
XPNPEP1, YPEL5, ZBTB43, ZBTB46, ZC3H12A, ZC3H7A, ZDHHC14, ZDHHC7, ZFAND6, ZFYVE1, ZKSCAN1, ZKSCAN2, ZMAT3, ZMPSTE24, ZNF143, ZNF189, ZNF202, ZNF229, ZNF568, ZNF606, ZNF654, ZNF746, ZNF79, ZP3, ZSCAN12,
ZSCAN30

Down-regulated or lower (1367):
AAAS, AANAT, AARS1, AATF, ABAT, ABCB10, ABHD10, ABI2, ABTB2, ACAA2, ACACB, ACAD8, ACAD9, ACBD7, ACD, ACLY, ACOD1, ACOT9, ACP3, ACSM1, ACTG1, ACTL6A, ADAT1, ADCY1, ADGRB2,
ADM2, ADSL, AFG3L2, AGA, AGR2, AIF1L, AJUBA, AKNA, ALDH16A1, ALDH18A1, ALDH1B1, ALDH5A1, ALDH6A1, ALG10B, ALG14, ALOXE3, AMHR2, ANAPC1, ANKLE2, ANKUB1, ANLN, ANP32B, ANP32E, ANXA5, AP1S2,
APLN, APOBEC2, APOBEC3B, APOL3, ARFIP2, ARHGAP10, ARHGAP11A, ARHGAP19, ARHGAP26, ARHGEF2, ARHGEF26, ARHGEF39, ARID5B, ARL6IP1, ARL6IP6, ARMCX4, ARPIN-AP3S2, ASF1B, ASH2L, ASIC1, ASL, ASNS, ASPM, ASPNAT, ASRGL1,
ATAD2, ATP2B4, ATP2C2, AUNIP, AURKA, AURKB, AUTS2, AVIL, B3GLCT, BAG5, BAZ1B, BCL2L11, BCL2L12, BCLAF3, BCOR, BDH1, BEST1, BET1, BHLHA15, BICD2, BIRC3, BIRC5, BLM, BLMH, BMP8A,
BMX, BOD1, BORA, BRCA1, BRCA2, BRD8, BRI3BP, BRIP1, BRME1, BTBD6, BTN3A1, BTN3A3, BUB1, BUB1B, BUB3, BZW2, C10orf143, C17orf58, C18orf54, C19orf44, C1orf174, C21orf58, C4orf46, CADPS2, CALM2,
CALM3, CALU, CAMSAP1, CAPN5, CARHSP1, CARS1, CARS2, CASP2, CASP4, CASP7, CBFB, CBLN2, CBR4, CBX2, CBX5, CC2D2A, CCDC102A, CCDC134, CCDC138, CCDC15, CCDC163, CCDC6, CCHCR1, CCL2, CCM2,
CCNA2, CCNB1, CCNB1IP1, CCNB2, CCNF, CCSAP, CD1D, CD24, CDA, CDC20, CDC25A, CDC25B, CDC25C, CDC42EP4, CDC45, CDC6, CDC7, CDCA2, CDCA3, CDCA4, CDCA5, CDCA7, CDCA7L, CDCA8, CDK1,
CDK11B, CDK2, CDK4, CDKN2C, CDKN3, CDR2, CDT1, CDV3, CEBPG, CEMP1, CENPA, CENPE, CENPF, CENPI, CENPK, CENPL, CENPM, CENPO, CENPP, CENPU, CEP128, CEP131, CEP152, CEP192, CEP41,
CEP55, CEP57, CEP57L1, CEP76, CEP78, CEP85, CERS1, CES5A, CFAP119, CFAP20, CGNL1, CHAC1, CHAF1A, CHAF1B, CHAMP1, CHCHD3, CHD4, CHDH, CHEK1, CHEK2, CHRNA3, CHRNB2, CHTF18, CHTOP, CIP2A,
CKAP2, CKAP2L, CKS1B, CKS2, CLCN5, CLIC4, CLN6, CLSPN, CMC2, CMPK2, CMSS1, CNKSR2, CNOT9, CNTLN, CNTNAP2, COQ2, COQ7, CPT1A, CPVL, CRACR2B, CREB3L2, CREB3L4, CRYBG1, CSE1L, CSGALNACT1,
CSTF1, CSTF2T, CTCF, CTPS1, CTPS2, CTSV, CTU2, CWF19L1, CXorf38, CYB5B, CYB5D1, CZIB, DAND5, DARS2, DAXX, DBF4, DBF4B, DCAF12, DCAF15, DCAF16, DCAF7, DCK, DCLRE1B, DCP2, DCTD,
DDIAS, DDTL, DDX11, DDX23, DDX39A, DDX39B, DDX51, DEK, DEPDC1, DEPDC1B, DEPDC5, DGCR8, DGKK, DHDDS, DHFR, DHRS11, DHRS2, DHTKD1, DHX33, DHX8, DIAPH1, DIAPH3, DIPK2A, DKC1, DLGAP5,
DLST, DLX1, DMBX1, DNAH3, DNAH8, DNAJB5, DNAJC10, DNAJC22, DNAJC5, DNAJC9, DNALI1, DNASE1L1, DNMT1, DONSON, DPYD, DPYSL2, DPYSL3, DRC4, DSCC1, DSEL, DSN1, DTL, DTX4, DTYMK, DUSP4,
DUSP9, DYNC2I2, E2F1, E2F2, E2F7, E2F8, EBF3, EBNA1BP2, ECHDC1, ECT2, EFCAB11, EFR3B, EHBP1L1, EHD4, EIF1AD, EIF2S3, EIF3C, EIF4A3, EIF4B, EIF4EBP1, EIF4EBP2, ELF4, ELMO2, ELOA, ELOVL4,
ELOVL6, EME1, EMP2, ENTPD1, ENTPD5, ENTPD7, EPB41L2, EPHA5, EPHB1, EPS15L1, EPS8, ERBB3, ERCC6L, ERI1, ERLIN1, ESCO2, ESPL1, ESYT1, ETV1, EWSR1, EXO1, EXOG, EXOSC10, EXOSC2, EXOSC6,
EXOSC8, EZH2, F3, FAAP24, FADS2, FAHD2A, FAM107B, FAM111B, FAM161A, FAM174B, FAM222A, FAM53A, FAM76B, FAM81A, FAM86B1, FANCA, FANCB, FANCC, FANCD2, FANCE, FANCG, FANCI, FASN, FASTKD5, FBL,
FBLN2, FBXO4, FBXO46, FBXO5, FCHSD2, FDPS, FEN1, FGFR1, FGFR4, FIBIN, FIGNL1, FIRRM, FITM2, FKBP11, FKBP5, FKBPL, FLRT1, FLT4, FMC1-LUC7L2, FN3KRP, FOXJ2, FOXM1, FOXRED1, FOXRED2, FRAS1,
FRMD5, FSBP, FSIP1, FUBP1, FUS, FUZ, FZD4, FZR1, G3BP1, G3BP2, GAL3ST4, GALNT12, GANC, GARS1, GART, GAS2L3, GCH1, GCHFR, GCNT1, GCSH, GDF11, GDI2, GEMIN4, GEN1, GGCT,
GGH, GHDC, GINS1, GINS2, GINS3, GINS4, GJD3, GLB1L2, GLDC, GLI3, GLMN, GLOD4, GLRX2, GLS2, GLYCTK, GMNN, GMPPB, GMPS, GNA13, GNB4, GOLT1A, GON7, GPC4, GPR180, GPSM2,
GPT2, GPX8, GREB1, GRK6, GRPEL2, GSDMD, GTF2H2C, GTF2H3, GTF3C2, GTPBP2, GTPBP3, GTSE1, GZF1, H1-0, H1-5, H2AC11, H2AC20, H2AC7, H2AX, H2AZ1, H2AZ2, H2BC11, H3-3B, HACL2, HADH,
HASPIN, HAT1, HAUS1, HAUS2, HAUS3, HAUS4, HAUS5, HAUS7, HAUS8, HELLS, HES4, HHIP, HIRIP3, HJURP, HMG20B, HMGB1, HMGB2, HMGB3, HMGN2, HMMR, HNRNPA0, HNRNPA1, HNRNPA1L3, HNRNPAB, HNRNPD,
HNRNPF, HNRNPK, HNRNPM, HNRNPUL1, HNRNPUL2, HOOK2, HPGD, HPRT1, HROB, HSPA13, HSPA8, HTRA2, IARS1, IBA57, ICMT, IDH2, IFFO2, IFIH1, IFIT1, IFT122, IFT52, IGFLR1, IKBIP, IL17RB, IL2RA,
ILF2, ILF3, ILKAP, IMMT, IMPACT, INCENP, ING1, ING3, INHBB, INIP, INO80C, INPP5B, INPP5K, INSIG1, INTS5, INTS7, IP6K1, IPO9, IQGAP3, IRGQ, IRS1, ISOC1, ISYNA1, ITPR3, IVNS1ABP,
JDP2, KANK2, KANSL1, KANSL1L, KAT14, KAZALD1, KCNAB1, KCNMA1, KCTD15, KCTD20, KDM1A, KDM4A, KDSR, KHDRBS1, KHK, KIF11, KIF14, KIF15, KIF18A, KIF18B, KIF1A, KIF20A, KIF20B, KIF22, KIF23,
KIF24, KIF2C, KIF4A, KIFC1, KLC1, KLF15, KLF6, KNL1, KNOP1, KNSTRN, KNTC1, KPNA2, KPNB1, LAMA1, LANCL2, LAS1L, LBR, LDHB, LDLRAD3, LETMD1, LFNG, LGI2, LMBR1, LMNB1, LMNB2,
LONP1, LPCAT1, LRATD2, LRIG1, LRR1, LRRC3, LRRC45, LRRC59, LRRCC1, LRRIQ1, LUC7L, LUC7L2, LYAR, LZTFL1, MAD2L1, MAF, MAGEA1, MAGEA10, MAGED1, MAGED2, MAGOHB, MAP2K6, MAP3K20, MAP3K6, MAPK1IP1L,
MAPRE1, MAPRE2, MARCKS, MARS1, MARVELD3, MAT2A, MAT2B, MBTPS1, MCFD2, MCHR2, MCM10, MCM3, MCM3AP, MCM4, MCM5, MCM6, MCM7, MCM8, MCMBP, MCUB, MDC1, MDH1, MELK, MESD, METAP1,
METTL1, METTL13, METTL21A, METTL2B, METTL3, METTL8, METTL9, MFN2, MGLL, MGME1, MID1IP1, MINDY4, MIPEP, MIS18A, MITF, MKI67, MLEC, MLH1, MMAB, MMACHC, MMP12, MMP15, MMS22L, MND1, MNS1,
MOCOS, MORF4L2, MORN1, MPP3, MPV17L, MRM1, MRPL16, MRPS25, MSH2, MSH5, MSH6, MSL3, MT1F, MT1G, MT1X, MT2A, MTA2, MTARC1, MTCL2, MTFP1, MTFR2, MTHFD1, MTHFD1L, MTHFD2, MTMR14,
MUSK, MVK, MXD3, MYBL2, MYBPC1, MYG1, MYH13, MYLK, MYO19, MYO1E, MZT1, NAB1, NAF1, NAGA, NANOGP8, NAP1L1, NAP1L3, NASP, NAT10, NCAPD2, NCAPD3, NCAPG, NCAPG2, NCAPH, NCAPH2,
NDC1, NDC80, NDRG2, NDST1, NECTIN1, NEIL3, NEK2, NEMP1, NETO2, NEURL1B, NFATC2IP, NFIB, NFKB2, NFYA, NHSL1, NIBAN1, NIF3L1, NLRC5, NMU, NOD1, NOL9, NOLC1, NONO, NOP56, NPM1,
NR2C1, NR2C2AP, NR4A1, NRDE2, NREP, NRF1, NRM, NRP1, NRSN2, NSD2, NT5DC3, NUAK2, NUCKS1, NUDT11, NUDT15, NUDT2, NUDT21, NUDT3, NUF2, NUP107, NUP155, NUP160, NUP188, NUP205, NUP214,
NUP35, NUP37, NUP50, NUP62, NUP85, NUP88, NUP98, NUSAP1, NWD1, OAS3, OBP2A, OBSCN, ODF2, OIP5, OOSP1, OPA3, ORAI2, ORC6, OSBPL6, OXCT1, OXNAD1, P2RY10, PA2G4, PABIR2, PABPC1,
PABPC4, PAFAH1B3, PAICS, PALLD, PAQR4, PARP1, PARP12, PARP2, PARPBP, PARS2, PATZ1, PBK, PCBP1, PCDHB6, PCIF1, PCK2, PCLAF, PCNA, PCNT, PCYT2, PDCD11, PDE4DIP, PDIA4, PDIA5, PDIA6,
PDLIM4, PDLIM5, PDSS1, PEX5, PFAS, PFKP, PHACTR4, PHB2, PHF2, PHGDH, PHLDA1, PI4K2B, PIF1, PIGV, PIMREG, PKIB, PKMYT1, PKP1, PLA2G3, PLEKHG2, PLEKHG4, PLK1, PLK4, PLP2, PMAIP1,
PMEPA1, PMPCB, PMS2, PNMA8C, POC1A, PODXL, POGLUT2, POLA1, POLA2, POLD1, POLD3, POLE, POLE3, POLR1A, POLR1B, POLR1E, POLR2D, POM121L2, POMGNT2, PPARGC1B, PPCDC, PPIF, PPIH, PPM1G, PPOX,
PPP1R14C, PPP2R3B, PPRC1, PPY, PRC1, PRIM1, PRIM2, PRKAR2B, PRMT1, PRMT5, PRORP, PROSER1, PRPF38A, PRPF4, PRPS1L1, PRPS2, PRPSAP1, PRR11, PRR3, PRRC1, PSAT1, PSIP1, PSMC3, PSMC3IP, PSME1,
PSME3IP1, PSPC1, PSPH, PSRC1, PTBP1, PTGES3, PTK7, PTMA, PTPN23, PTTG1, PUS1, PWP1, PWWP3A, PYCR1, PYDC1, PYGL, QDPR, RAB27A, RAB27B, RAB33B, RAB36, RAB39B, RAB3D, RABIF, RACGAP1,
RAD18, RAD21, RAD51, RAD51AP1, RAD51C, RAD54B, RAD54L, RAN, RANBP1, RANGAP1, RARB, RASA3, RASSF1, RBBP4, RBBP7, RBBP8, RBFOX2, RBM12, RBM12B, RBM14-RBM4, RBM3, RBM38, RBM8A, RBMX, RBMXL1,
RBSN, RCC1, RCC2, RCCD1, RCN1, RDM1, RECQL4, REEP4, REPS2, REXO5, RFC2, RFC3, RFC4, RFC5, RFWD3, RFX2, RFX6, RGPD1, RHEB, RHNO1, RIPOR2, RMI2, RNASEH1, RNASEH2A, RND3,
RNF125, RNF168, RNF43, RPL5, RPN1, RPRD2, RPUSD2, RRAD, RRM1, RRM2, RRP1B, RRP7A, RSL24D1, RTKN2, RTL10, RUMY1, RUMY2, RUNX2, RUSC1, S100PBP, SACK1D, SAFB, SAMHD1, SAP130, SAP30,
SAPCD2, SARM1, SARS1, SARS2, SART3, SCD, SCGB1D2, SCLY, SCML1, SCO1, SCO2, SDHA, SEC16A, SEC22C, SEC23B, SEC24D, SECTM1, SELENOK, SEMA3G, SENP1, SEPHS1, SEPTIN3, SEPTIN6, SERBP1, SF1,
SF3A1, SF3B3, SFPQ, SFR1, SFXN2, SGO1, SGO2, SH3D19, SHCBP1, SHD, SHH, SHMT2, SHPK, SIAH2, SIN3A, SIVA1, SIX5, SKA1, SKA2, SKA3, SLBP, SLC16A1, SLC16A10, SLC16A3, SLC16A6,
SLC1A4, SLC1A5, SLC25A15, SLC25A19, SLC25A21, SLC25A5, SLC29A1, SLC31A1, SLC35B4, SLC35F2, SLC36A4, SLC37A4, SLC38A1, SLC39A14, SLC39A8, SLC43A1, SLC4A11, SLC5A3, SLC6A9, SLC71A2, SLC7A1, SLC7A2, SLC7A5, SLC8A1, SLF1,
SLPI, SMARCB1, SMC1A, SMC4, SMIM13, SMOC2, SMPDL3B, SMTN, SMYD2, SND1, SNRNP40, SNRPD2, SOAT1, SOAT2, SOD2, SORBS2, SOX13, SOX4, SPAG5, SPATA33, SPC24, SPC25, SPCS3, SPDL1, SPIDR,
SPIN4, SPSB3, SPTSSA, SQOR, SRGAP2, SRGAP2B, SRPRA, SRRM1, SRRT, SRSF1, SRSF2, SRSF3, SRSF6, SRSF7, SSR3, SSRP1, SSX4, STARD13, STC2, STIL, STMN1, STRIP2, STT3A, STYXL2, SUMO2,
SURF6, SUV39H1, SYNE1, SYT4, TACC1, TACC3, TADA2A, TAF15, TAF5, TAGLN2, TARS1, TAS2R31, TBC1D2B, TBC1D31, TBCCD1, TBL1X, TBXA2R, TCEAL8, TCF19, TCF7L2, TCHH, TCOF1, TCP1, TCTN2, TDP1,
TEDC1, TEDC2, TELO2, TENT4A, TENT5C, TES, TEX30, TFAM, TFAP4, TFDP1, TGM3, THAP11, THBS1, THOC6, THRAP3, TICRR, TIFA, TIMELESS, TIMM21, TIMM44, TIMM8A, TK1, TLNRD1, TM4SF1, TMED1,
TMEM106C, TMEM107, TMEM109, TMEM138, TMEM143, TMEM14B, TMEM179, TMEM18, TMEM201, TMEM231, TMEM237, TMEM243, TMEM43, TMEM97, TMPO, TMSB4X, TMT1A, TMX4, TNFAIP3, TNKS, TNS3, TOE1, TOMM20, TONSL, TOP1MT,
TOP2A, TOP3A, TOPBP1, TOR3A, TOX2, TOX4, TP53, TPD52L2, TPM4, TPX2, TRA2A, TRA2B, TRAIP, TRIB3, TRIM25, TRIM28, TRIM35, TRIM45, TRIM54, TRIM59, TRIOBP, TRIP13, TROAP, TSEN15, TSFM,
TSPYL2, TSR1, TTC19, TTC34, TTF2, TTI1, TTI2, TTK, TTL, TTLL10, TTLL4, TUBA1A, TUBA1B, TUBA3D, TUBB, TUBB3, TUBB4B, TUBE1, TUBG1, TUBGCP3, TUBGCP5, TULP3, TXNDC15, TYMS, U2AF1,
UBAC1, UBAP2, UBAP2L, UBE2C, UBE2T, UBR7, UBTF, UCK1, UCK2, UHRF1, UIMC1, UMPS, UNC119B, UNC5A, UNC5B, UNG, URB2, USP1, USP18, USP22, USP36, UTP4, UXT, VAMP3, VASH1,
VAT1, VCL, VIL1, VIM, VKORC1, VMA21, VPS26C, VRK1, VSIG2, WARS1, WARS2, WBP11, WDFY2, WDHD1, WDR18, WDR5, WDR54, WDR6, WDR62, WDR76, WEE1, WLS, WRAP53, WWTR1, XBP1,
XPO5, XPOT, XRCC1, XRCC2, XRCC3, XRCC5, YARS1, YEATS4, YLPM1, YWHAH, YWHAQ, ZBED3, ZBTB26, ZDHHC13, ZFP36L2, ZFYVE19, ZGRF1, ZIK1, ZNF107, ZNF124, ZNF142, ZNF275, ZNF367, ZNF431, ZNF496,
ZNF530, ZNF548, ZNF587B, ZNF669, ZNF695, ZNF696, ZNF714, ZNF726, ZNF738, ZNF837, ZNF85, ZNF850, ZPBP2, ZW10, ZWILCH, ZWINT, ZXDC

Gene set: GSE48812 2 V 5 SULFORAPHANE HUMAN
Study: GSE48812
